Organism: Homo sapiens
Source: Harmonizome dataset GEO Signatures of Differentially Expressed Genes for Viral Infections
Set type: virus perturbation
Association: gene-virus associations by differential expression of gene following viral infection
Measurement: gene expression by microarray

Increased expression (300):
CACNB4, DRD4, FAM107B, UNC13A, PLCZ1, DENND2D, CRB1, KEAP1, GUCY2D, NCOA3, AARS1, CA12, AP3M2, GTF2F1, OPCML, PTPN7, IFRD1, FBXO39, ZCWPW1, DCX, OLIG1, TEKT3, MPPE1, IL12B, ST14,
TBK1, DSCAM, POGK, BHLHE40, TRIM5, MAB21L3, PKD1L3, ABCA13, OR10G3, TLK2, IRF9, CIB3, TRPM6, USP18, TMPRSS11F, PNPT1, P2RY4, WDR19, COCH, TEX12, RUNX2, TECTB, GALNT17, MLX, FCRL6,
B3GNT3, SLC66A1, LOC101929327, ZBP1, ISG15, DHRS9, RAG2, ZBTB32, RNASET2, BMP10, TGM1, PTGER4, HSD11B2, MEI4, NTM, GNL3, LOXL4, STX1B, TRIM6-TRIM34, ZUP1, TNFRSF14, TAS2R39, TAF7L, RNF17, PXK,
RAB39A, ACP2, TLX3, BTC, HOXA10, MYT1L, PLPP4, TPBG, PARP9, TMEM132B, QPCTL, PCDHA4, MAB21L1, KCNJ16, ELAVL3, NUP50, CD14, STOML1, H3C1, STAT5A, CNGB3, KLK5, KRT35, COL9A3, DKK2,
CACNA1B, CDHR1, OR5M1, OAS2, SYT8, MRPL54, INO80, ATP8B1, POC1A, CXCL17, IRF7, AP1G1, ALDH1L2, CATSPER1, GJB2, OPALIN, DNAJC7, RUVBL1, OAS1, MARCHF1, DHX58, GAS7, CHID1, RESF1, PPP1R14D,
TLR7, CPA5, CELA2A, TDRD7, ASCC2, LMX1A, GGT5, EPHA8, IL1RAP, ZNF202, IL12RB2, UGT2B7, IFI44, AQP9, GARIN2, TRIM25, NAP1L2, DTWD1, STAT2, SLC7A11, CLRN1, ZFHX2, C9orf72, AMN, SCN2B,
GADD45G, POLQ, DCTD, HMGCR, ZCWPW2, LYSET, STAT1, PMCH, ADAM29, TOR1AIP2, GRK1, PNP, MMP13, ANKS1B, ABCC2, APOD, BEND6, ITLN1, RNF115, BMP2K, UBA5, IZUMO3, TFPI2, YIF1A, APOH,
TSPO, DYNC1I1, NAT1, MEP1B, PIK3R5, GLRA1, PAX3, TAS2R31, SLC39A5, HLA-F, BIRC3, DAPP1, STK26, EPS8, PRMT6, SLC16A5, C1orf105, CCNB3, OTC, SLC35C1, SMAD1, OR10K2, HTR4, GABRG2, RAB20,
TACR2, CIMIP6, HINFP, ARR3, CIAO2A, SMARCA4, TPD52L3, PARP10, TCIRG1, OTUB2, GPR85, NOL12, SDHAF2, BTBD17, HEXB, ECE2, TIFAB, SNTG1, KCNC2, PDE11A, CCDC83, COL10A1, GLDC, APOL2, SECISBP2,
WNT8B, SURF4, PARP3, RUFY1, PRSS16, LAIR1, BCL3, PCDHB1, PCDH8, OR2K2, GABRG1, SLC9A7, NEB, PARP8, OR4K2, ZDBF2, TACSTD2, RETNLB, CEACAM18, VMP1, LGI1, RFT1, OR52W1, OLFM4, ALOX15B,
MED7, HLA-E, AK2, RNF114, GALNT10, IRAK2, KRT6B, MITD1, TRPM1, KLK3, GPR135, NOC3L, LOC100130301, RNF4, SELE, RNF135, SAMD3, FAM120C, IFIT1B, SVOP, CCR4, CBLN3, CYBB, CCDC172, TTYH2,
NCOA7, STPG3, PPFIA2, SLC6A1, SLC7A2, TRAFD1, MYC, SLC6A20, SLC6A18, SFRP1, CLDN2, PDCD1LG2, RALGPS1, DOCK8, DDX21, HTR1A, CARD11, PDGFRL, SLC31A2, CEP57L1, AATF, IFI35, PSMB10, IL2RA, GPX2

Decreased expression (300):
PLEKHH3, COL4A4, TANC1, HIPK2, RAB33B, PRORP, SLITRK2, SPAG6, SSBP2, TEX101, VSTM2B, SOX17, DAGLB, SMAD9, FAHD2B, EGFLAM, CNOT1, METTL26, EVC2, NTNG1, RGS9, VASH2, PTH2R, MBD6, LYRM2,
TSHZ2, ZNF267, HOXD13, TIGD5, ABLIM3, CLCN2, PDK1, PABPC4, FAM110B, PDZRN4, ATRN, SLC30A3, DORIP1, UQCRHL, AGBL2, YY1, CRABP1, CTCF, PPP4R3A, ULK2, PTPN3, TIGD4, SLC4A3, CAPRIN2, CDC23,
CBX2, KCNN1, CNST, VDAC1, EXTL1, RPLP2, NBEA, LAMP1, DSG2, PPP2R3A, PTAR1, SRR, TBC1D2B, ADAMTS19, SH3GL2, SLC9A3, NALCN, STK36, NEK9, PRKD3, AIPL1, FAM168B, MIXL1, CYP27A1, IRS1,
NPHP3, ACTR3B, DLC1, OR11L1, GSX2, SMAP1, MAP3K12, CCNI, PRKAG1, FABP6, PPM1A, TRIM44, KCNS2, PHLDB1, HSD17B6, STARD13, DRD5, RAB34, LYRM7, DNAJC27, DAP3, KIDINS220, PCDH15, DSC1, PBRM1,
QKI, SERPINA6, ATP5F1A, ZNF76, LRP2BP, ATP6V0D2, IPO11, PLAGL1, CHRNA9, ADHFE1, RUNX1T1, ASB10, CHRNA3, DDX5, HSD3B1, TAF4, MFN1, TFAP2B, LIN52, FAM169A, GNPAT, POLR2M, SPMIP3, WDR64, PALM3,
WDR25, AFAP1L1, MCAT, TBC1D22A, TENM1, FN3K, CAMTA1, TMX4, OPA1, NFAT5, PDP1, TMEM64, MMD, ESRRB, CREBBP, POLR3A, OR4S2, PACS2, MASP2, CNNM1, CRYL1, AGL, TMEM65, CRY2, PTPRK,
BLCAP, ENGASE, PICK1, CCL28, PTPN20, TPD52L1, HOXC10, MID1IP1, KIF17, AMOT, OR6C2, MOG, ZSCAN5B, AMY2B, CAMSAP2, TYR, FSD2, PPP1R1C, ZBTB43, RANBP17, LONP1, DGKE, ZFTRAF1, SOX11, HSPA12A,
CADPS2, STRBP, LATS2, CHCHD6, DUSP29, EN1, ZNF398, ZNF335, OPN1LW, STAC, DRC11, NBR1, SEMA6A, FAM110A, RPL38, AIFM3, COL25A1, NPSR1, STON1, TAC1, DPYSL5, RNASE4, OTX2, SSTR3, SLC22A17,
GREB1, FEZF2, HMGB4, UBXN10, SLC20A2, FZD3, PTGR2, SEZ6, FIBCD1, NFIA, KLHDC1, PFN4, METAP2, SLC13A1, E2F5, LOC100129924, PHTF1, HOMER2, GLDN, PCDHB7, LRRTM3, ZNF112, INPP5A, TRPV3, HMBOX1,
RRH, ANKRD39, LMOD2, STYXL2, ZNF567, GRID2, EPYC, TOM1L2, PXMP2, DCC, GRID2IP, PRCP, KIF1C, NAPA, MAP2K5, TMPRSS7, FRY, C3orf62, TH, PAK1, PPA2, DCTN6, RDH5, ZSCAN21, LOC101928761,
GPX5, S100PBP, LANCL1, CYP4F3, ZFYVE21, NANOS3, PPHLN1, NT5C1B, ANGPTL2, HTR6, PURB, ETFDH, RNF138, PTK2, CHD6, ZNF565, TMPRSS12, SDR39U1, MKNK1, ANKAR, CHRM2, DLGAP3, ZBTB20, BTF3L4, BAIAP2L1,
ADARB1, HGSNAT, DNLZ, GNG4, GOLGA4, PGBD5, HDAC11, TBX22, CEP128, GASK1A, NR3C2, RTEL1, DNAJC6, BHLHE23, DNAJC16, ITGB5, ADAM20, RIC8A, FEZF1, RNF183, DNASE2B, ZNF426, CCDC120, LAMA5, GSK3B

Set: A-Vietnam-1203_CIP048_RG4-2004(H5N1)NS1trunc124_2day-MOI-10^3_None_GSE44445
Study: GSE44445
Link: http://www.ncbi.nlm.nih.gov/geo/query/acc.cgi?acc=GSE44445
